CPC014 VCAP 24H-gr-231-10.0
Homo sapiens, Enrichr library LINCS L1000 Chem Pert

Set type: genes differentially expressed after treatment with a drug or compound
Resource: https://clue.io/

Up-regulated or higher (68):
- ACTL8 (actin like 8)
- CCR1 (C-C motif chemokine receptor 1)
- CAPN10 (calpain 10)
- CYP2R1 (cytochrome P450 family 2 subfamily R member 1)
- EGFR (epidermal growth factor receptor)
- ACKR4 (atypical chemokine receptor 4)
- DNMT3L (DNA methyltransferase 3 like)
- BAZ2A (bromodomain adjacent to zinc finger domain 2A)
- ANKRA2 (ankyrin repeat family A member 2)
- CAPRIN1 (cell cycle associated protein 1)
- PTPRB (protein tyrosine phosphatase receptor type B)
- APBB2 (amyloid beta precursor protein binding family B member 2)
- GJB3 (gap junction protein beta 3)
- SOS2 (SOS Ras/Rho guanine nucleotide exchange factor 2)
- CASP6 (caspase 6)
- PSMB5 (proteasome 20S subunit beta 5)
- CLEC16A (C-type lectin domain containing 16A)
- CEBPD (CCAAT enhancer binding protein delta)
- ALDH2 (aldehyde dehydrogenase 2 family member)
- PTPN2 (protein tyrosine phosphatase non-receptor type 2)
- HEXA (hexosaminidase subunit alpha)
- CD8B (CD8 subunit beta)
- CA5BP1 (carbonic anhydrase 5B pseudogene 1)
- LINC03124 (long independently transcribed non-coding RNA 3124)
- BTBD1 (BTB domain containing 1)
- RENBP (renin binding protein)
- JPT2 (Jupiter microtubule associated homolog 2)
- BABAM2 (BRISC and BRCA1 A complex member 2)
- WWC2 (WW and C2 domain containing 2)
- PKP3 (plakophilin 3)
- INHBE (inhibin subunit beta E)
- CDKN2A (cyclin dependent kinase inhibitor 2A)
- EDEM3 (ER degradation enhancing alpha-mannosidase like protein 3)
- HNRNPDL (heterogeneous nuclear ribonucleoprotein D like)
- GGCX (gamma-glutamyl carboxylase)
- ALG8 (ALG8 alpha-1,3-glucosyltransferase)
- HACL2 (2-hydroxyacyl-CoA lyase 2)
- PROS1 (protein S)
- EPS15 (epidermal growth factor receptor pathway substrate 15)
- ME2 (malic enzyme 2)
- MNAT1 (MNAT1 component of CDK activating kinase)
- RPA1 (replication protein A1)
- GRM4 (glutamate metabotropic receptor 4)
- AMDHD2 (amidohydrolase domain containing 2)
- TRAPPC6A (trafficking protein particle complex subunit 6A)
- ADCYAP1 (adenylate cyclase activating polypeptide 1)
- ARID5B (AT-rich interaction domain 5B)
- ATF7IP (activating transcription factor 7 interacting protein)
- AKR1C2 (aldo-keto reductase family 1 member C2)
- IGLV6-57 (immunoglobulin lambda variable 6-57)
- BET1 (Bet1 golgi vesicular membrane trafficking protein)
- ADCY1 (adenylate cyclase 1)
- CCDC15 (coiled-coil domain containing 15)
- ETV2 (ETS variant transcription factor 2)
- FRYL (FRY like transcription coactivator)
- ATP2B1 (ATPase plasma membrane Ca2+ transporting 1)
- IL17RC (interleukin 17 receptor C)
- RTN3 (reticulon 3)
- CAMK2B (calcium/calmodulin dependent protein kinase II beta)
- CCNA2 (cyclin A2)
- CFLAR (CASP8 and FADD like apoptosis regulator)
- DOCK6 (dedicator of cytokinesis 6)
- APMAP (adipocyte plasma membrane associated protein)
- TAF1D (TATA-box binding protein associated factor, RNA polymerase I subunit D)
- CTSZ (cathepsin Z)
- NRXN2 (neurexin 2)
- HNRNPUL1 (heterogeneous nuclear ribonucleoprotein U like 1)
- NPY (neuropeptide Y)

Down-regulated or lower (133):
HSPA1A, KIFBP, HLA-DRA, CETN3, TENT4A, NGRN, ATP8B2, GRK3, TIMM17B, EPM2A, PRKACA, CNOT4, CD320, PSMG1, GABRG2, FXYD7, CRYBB1, ALDOA, IL1B, GK, DENR, ACTR5, NT5DC2, AMD1, FEZ2,
PPP1R13B, LSR, CDC25A, PSME2, APC2, ATP7A, CASP3, DPP6, FLNB, TGFBR2, EMP1, CLK4, ABCD1, CDKL5, CABIN1, COASY, ZMYM2, H2BC5, HGF, KNOP1, BCL6, H2AP, MSH6, SMNDC1, RPL39L,
DUSP3, BAIAP3, C1QBP, UBE3B, BCKDHB, AKT1, CRK, HPGDS, GAP43, ADM, ZC2HC1C, CD59, CAPN2, BMP5, CAPZB, C7, ANKRD36BP2, OXCT1, HMGCR, ATP6V1D, CIAO3, MACF1, ABCC6, MAPRE3, FERMT2,
EED, PTPRK, CHD9, ADRB2, PIP4K2B, FOLH1, CHIC2, AMH, SNCA, ESRRA, ATRN, MYL9, ATP8B4, TPD52L2, CDKN2D, RRP12, CD86, RRP8, KDSR, CTTN, GRAMD4, ARPC2, ATP5MJ, ADGRE3, PTK2,
CYRIB, APAF1, COA1, AGGF1, ITCH, C2CD2, JMJD6, ARAP3, CHMP6, CAT, DNPH1, CALR, GPX1, GUCY1A2, RAI14, CYB561D2, C1QL1, CHST3, SPTAN1, LAGE3, FCAR, DCAKD, CAPRIN2, DPY19L2P2, ARL1,
GFI1B, BMP1, CREBL2, GABRR2, CRISP3, C19orf53, GART, ASB4
